A549 PHA-680632 100NM 24H
Homo sapiens, Enrichr library Sciplex Drug Perturbation Signatures 2025

Set type: genes differentially expressed after treatment with a drug or compound
Resource: https://jaspar.elixir.no/

Up-regulated or higher (499):
ABCB10, ABCC2, ABL1, ABTB3, ACLY, ACTG1, ACTN1, ACTN4, ACTR1A, ADAM10, ADAM15, ADAM23, ADIPOR2, AFF4, AGFG1, AGO2, AKAP12, AKR1B10, AKR1C1, AKR1C2, AKR1C3, ALDH3A1, ALG3, ANKRD11, ANKRD13C,
ANKRD27, ANKRD50, ANXA1, AP2S1, ARHGAP32, ARHGEF11, ASAP1, ASPH, ATL2, ATP13A3, ATP1B3, ATP5MF, ATP6V0A2, ATP6V1A, ATP7A, AVL9, BASP1, BAX, BAZ1B, BCL2L1, BICDL1, BOP1, BSG, BUB3, C1GALT1,
CACNA2D1, CALR, CAMK2D, CAPZB, CARD8, CBFA2T2, CCND3, CCNI, CCSER1, CCT3, CCT7, CD151, CDC123, CDK5RAP2, CDPF1, CEACAM6, CELSR1, CEMIP2, CENPE, CENPF, CEP192, CEP55, CEP63, CERS6, CHCHD2,
CHD9, CHST11, CHTF8, CLPTM1, CLTC, CLU, CMIP, CMTM8, COL5A2, COMMD1, COPS2, CREBBP, CREM, CRY1, CTCF, CTDSPL2, CTR9, CWF19L2, CYCS, CYP1B1, DAG1, DARS1, DBF4B, DCBLD2, DDB2,
DDX3X, DDX52, DDX56, DENND1A, DGKD, DHCR7, DHX30, DHX36, DIAPH1, DIP2C, DIS3L, DMXL2, DNAJA1, DOCK3, DPYSL2, DTWD2, EBF1, EEF1B2, EHD2, EIF2AK2, EIF2S3, EIF3B, EIF4B, ENO1, ENY2,
EPAS1, ESD, EXO1, EXOC4, FADS2, FAM120A, FAM193A, FBXO11, FGD6, FLNA, FLNB, FNBP1, FNBP4, FNDC3B, FOCAD, FOXJ3, FTL, FUBP1, GALNT1, GALNT2, GAPDH, GBE1, GCNT2, GGCX, GIPC1,
GNA13, GNB2, GOLIM4, GOLM2, GPAT3, GPATCH8, GPC1, GPC6, GPLD1, GPRC5A, GPX2, GRAMD1B, GRB2, GRN, GSDME, GSPT1, GTF2H3, GTF3C1, GTF3C2, GULP1, GXYLT1, H2AZ2, HACD3, HADHA, HECTD1,
HERC1, HLA-E, HLCS, HMMR, HNRNPA2B1, HNRNPC, HNRNPF, HSD17B11, HSF1, HSP90AA1, HSPH1, ID1, ID3, IFT81, IGF1R, IGF2BP1, IKBIP, IL10RB, IMPDH1, INTS10, IPO7, IQGAP1, ITGB1, ITGB5, ITPA,
JUP, KAT6A, KDM2A, KDM5A, KHDC4, KIAA0232, KIF14, KIF21A, KIF3C, KIF4A, KMT2D, KNL1, KPNA1, KPNA6, KRT8, KRT81, LARP1, LBR, LDHA, LDHB, LDLR, LGR4, LITAF, LMAN2, LMTK2,
LRCH3, LRP10, LRP8, LRPAP1, LRRC41, LRRC58, LYPLA1, MACF1, MAD1L1, MAP2K7, MAP3K21, MAP3K8, MAP4K3, MAP7, MARCHF7, MARK2, MAST4, MBD5, MCM3AP, MDM2, MFHAS1, MGME1, MISP, MLEC, MPDU1,
MPZL1, MREG, MRTFA, MTCL2, MTOR, MTRFR, MUSK, MYLK, MYO1B, MYO1E, MYO6, N4BP1, NAA50, NAMPT, NCAPD2, NCKAP1, NCLN, NCOA3, NCOR1, NDUFA12, NEBL, NEDD9, NEK11, NEMF, NFE2L2,
NFKBIB, NIBAN2, NOP58, NPLOC4, NSA2, NT5C2, NT5C3A, NUAK2, NUDCD3, NUFIP2, NUP155, NUP98, OSBP, OSBPL1A, OSBPL8, PAPSS1, PAWR, PCM1, PDE4B, PDE4D, PDK4, PFKP, PGRMC1, PHACTR2, PHB1,
PHPT1, PKM, PLCD3, PLIN3, PLOD2, PM20D1, PNO1, POLD2, POLD4, POLR1A, POMP, PPIG, PPIP5K2, PPP1CB, PPP1R21, PPP2R2A, PPP3CC, PPP6R2, PRAG1, PRKAA1, PRKAR2A, PRKCE, PRKD2, PRKDC, PROCR,
PSMA7, PSMB2, PSMB4, PSMD11, PSME3IP1, PSPH, PTBP2, PTBP3, PTEN, PTGES3, PTMS, PTOV1, PTPRM, RAB10, RAB1A, RAB31, RABGAP1, RAD18, RAI14, RAP1B, RARB, RBM15, RBM25, RBM47, RBMS1,
RC3H1, RDX, RERE, RFX3, RHBDD3, RHOBTB1, RILPL1, RNFT2, RPL23, RPL27, RPL37A, RPL5, RPS15, RPS23, RRP36, RRP7A, RSU1, RUFY2, S100A10, S100A4, SAMD12, SAMD8, SBF2, SCARB1, SCD,
SEC61A1, SEC61A2, SEC62, SEL1L3, SEPTIN10, SERGEF, SERPINE1, SETD2, SFXN5, SGCZ, SHKBP1, SIL1, SLC22A23, SLC2A3, SLC35B4, SLC39A11, SLC39A6, SLC3A2, SLC5A11, SLC6A6, SLC7A5, SLK, SMARCAL1, SMG6, SNRPB,
SPAG16, SPATS2, SPIDR, SQLE, SQSTM1, SRGAP2, SRP14, SRPK1, SRR, SRSF9, STAM2, STAT3, STRN, STRN3, STX16, SULF2, SUPT16H, SZT2, TAB2, TACC1, TAF1, TAF3, TANC2, TANK, TAX1BP1,
TBC1D5, TBK1, TBX18, TENM3, TFAP2A, TGFB1, TGIF1, TK1, TLK1, TM7SF3, TMEM120B, TMEM41B, TNFRSF10A, TNFRSF1A, TNRC18, TNS3, TOB1, TOM1L1, TOM1L2, TOPBP1, TP53I3, TPR, TRIP11, TSKU, TTC7A,
TUBA1B, TULP4, TUT7, TXN2, TXNDC11, TXNRD1, TYW1, UBA6, UBB, UBE2E1, UBE2G2, UBE2K, UBE4B, UBL4A, UBR3, UBR5, UBTD1, UGDH, UNKL, USP14, USP3, USP4, VCL, VCP, VDAC2,
VPS39, VPS53, VPS72, VRK1, WARS1, WDFY1, WDR7, XPO1, YES1, YIF1B, YWHAB, ZC3H4, ZDHHC12, ZDHHC20, ZDHHC9, ZFAND5, ZNF142, ZNF148, ZNF367, ZNF461, ZNF592, ZNF623, ZNF652, ZNF75A

Down-regulated or lower (500):
EIF4G2, CYP24A1, RBMS2, PTK2, PTPRK, CEP112, MFF, FAF1, LAMB1, KNTC1, EXOC6, TBC1D8, HERC2, AHNAK, FBXW4, GPR39, TMTC2, EYA4, KMT2C, WDR59, NF1, LPGAT1, WASHC4, PBX1, AGR2,
HP1BP3, XRCC5, PCDH9, BUD23, PDS5A, FBXL20, MYOF, IL6ST, FMNL2, ATAD2B, ERC2, RICTOR, RIN2, PITPNM2, PLEKHH2, VEZT, RPL37, ZNF638, KDM3B, HDGF, RPS2, UGGT1, RPL6, TOP2A, KIDINS220,
INTS4, DTL, KIF13B, GARNL3, PNKP, CTBP2, OTUB1, DSCAML1, CREB3L2, SLC23A1, CHD1L, TCF12, PHLPP2, NBAS, LPP, SRRM1, MARK3, PTGES2, APBB2, MUC5AC, TBC1D14, B4GALT1, SYNGR2, CNOT9, SP3,
EPN2, PCLO, NQO1, WWC1, PARD3, GEN1, CYRIB, GPCPD1, BTG1, RPS19, MTUS1, IGFBP3, LARP4, VPS13A, BMERB1, FA2H, PLCH1, TXNDC15, CSNK1D, FAM13B, TOGARAM1, KATNBL1, ATP1B1, DOCK5, PKN2,
WDR20, EPB41, TNKS2, UBE2I, ABCC1, TPM4, ACSL3, KRT18, PRPF3, CD109, G3BP2, MZF1, MDN1, RNF217, SERINC5, GTF2IRD1, TM4SF1, NCOA1, MEGF9, RNF213, CRTAP, TTC28, HACD2, SLC16A4, ANXA4,
UBE2N, MAP4K4, SLC7A11, TMC5, EIF3A, PPFIA1, PSEN1, CSGALNACT1, RPL12, PMEPA1, PSD3, KLF5, LIPH, FBXL17, MPRIP, METTL15, PECR, TRAM1, RGS3, DCAF10, AARS1, RPL28, POLR2L, ANK3, PDE1C,
RAB11FIP3, CRIM1, CCSER2, ARF1, ARHGAP26, DCAF6, SMAD2, BICRAL, THSD7A, RSF1, ALDH1A1, KANK1, RNF145, AGAP1, SMC6, EML4, PALS1, USP22, NCOA2, C5, KIAA1958, BIRC6, ESYT2, LTBP1, ATOSA,
TRPM7, DOCK4, NLN, MLXIP, HPCAL1, CBR4, PPP3CB, LLGL2, E2F6, NCEH1, ADGRA3, GNB1, NCOR2, LYRM4, WWP1, ATP11A, PIBF1, BMPR1B, RAB3GAP2, FANCC, SPAG9, SREK1, ENOSF1, ST6GAL2, YWHAQ,
TRIM37, ITGA3, PDLIM5, THRB, UBE2R2, PRPF8, NAP1L4, AGO3, BZW2, CFDP1, FSTL4, PIGF, PMM2, ST3GAL1, LONP2, NUCKS1, PRKD1, SESTD1, PAFAH1B1, KCNT2, ZNF644, TRIO, NRP1, ANKIB1, BCAS3,
USP34, SENP6, SETD5, BRWD1, SUMF2, FOXP1, UBAP2, ERN1, PTPRJ, SSR3, PAQR5, CTSB, PHC3, MCU, AKAP13, CNOT10, CNTN1, PRPF38B, DCP1A, DIP2B, TCP11L1, MAP4, ABCC4, SUPT6H, SH3RF1,
MGRN1, EPS8, TASP1, PTGR1, DFFA, TGFBI, CA12, ARHGAP17, ZBTB7A, PDE8A, HSPG2, DIS3L2, MYADM, SLC35F5, AKT3, NPAS2, CUL1, LIMS1, ZC3H14, MAGED1, ABCC3, CNTNAP3B, FAM222B, CP, CAPRIN1,
MYO9A, CLIP4, TRIM44, PLCB4, MITF, SEZ6L2, TESC, RHOBTB3, SMG1, CRTC3, CLINT1, ZNF532, IMMP2L, SLC35F3, PDE10A, CACNA1D, MRPL13, HNRNPR, TEAD1, SUCLG2, ADCY9, COPS3, KLF6, SECISBP2L, CALU,
LSM14A, WWOX, KIAA0319L, OSBPL10, TANC1, PRKCA, PPP4R1, TYK2, FCHSD2, FLVCR1, MAVS, ZKSCAN1, REV3L, RHPN2, PAN3, GOLM1, USP47, SNX25, NRG1, PKP4, EEIG1, PAPPA, NEO1, MAP1B, ZBTB20,
PHYKPL, EVA1C, ARHGAP21, RFX2, EFNA5, NFAT5, MON2, PLAUR, IGFBP4, UCHL1, ATXN1, ANTXR1, SFTPA2, ZZEF1, PATJ, UPF3B, MGLL, ITGB1BP1, HJURP, WDFY3, FCGBP, KRT7, RNF115, ZMYM2, HGSNAT,
PITPNA, PSME4, JPT1, ALCAM, SHLD1, GOLPH3L, CSTPP1, THSD4, PCNX2, GMDS, ARFGEF2, SYNE2, TSC22D1, CLIP2, PRC1, INPP4B, PHKB, PTP4A1, CDC42BPA, HOMER2, SCAF8, KDM6A, TNRC6B, RNF34, UBE2G1,
RPS8, TSPAN14, RNF216, VTI1A, DAPK1, RBM33, FTH1, TMEM135, SVIL, PIR, LHFPL2, PER2, UBR4, ANXA2, CAMK1D, TAOK3, SRPK2, SNAP25, SMAD3, SEMA3C, PTPRS, MEIS2, NBEA, BICC1, EEF1D,
SMURF1, VWA8, RNF43, SIN3A, PABPC1, SMOX, DSPP, MUC5B, RASA2, BOD1L1, S100A6, ELF2, ZBTB4, SEC31A, HADHB, GTF2IRD2B, TMOD3, RARRES1, CDR2, RPS17, GRAMD1A, NEDD4, CPT1A, PLEKHA7, ROBO1,
PAPSS2, MRPS34, NBEAL1, UBE3A, DENND5B, PLEC, PUS7, TM4SF4, AFDN, RPL7A, COA1, PTPRF, WAPL, FRYL, PLCB1, RORA, LRRC23, ARL15, FNDC3A, YWHAE, MACROD2, PLEKHA5, SRGAP1, PCNX4, CTDSPL,
TJP1, RPL13A, BBX, BCLAF1, RPS6KA3, EML2, FBXW7, YWHAZ, RNASE1, KIFC3, PLD5, CYP20A1, RBPMS, USP53, PTGS2, ELP4, SLX4IP, RPS6, AXL, PIKFYVE, RBM6, METTL6, TOP3A, SINHCAF, AK8,
IMMT, EIF4G3, POLK, UBE2D2, EGLN1, PCNX1, FN1, TPST1, EZR, GPD2, TFPI, TBL1XR1, SPG11, NSRP1, ATP8B1, PVR, CDC42SE2, AFF1, SLC41A2, RNF19A, RPS9, SON, KMT5B, AUH, ELMO1
